Organism: Homo sapiens
Source: Harmonizome dataset Tahoe Therapeutics Tahoe 100M Perturbation Atlas
Set type: drug perturbation
Association: gene-drug perturbation associations by differential expression of gene following drug perturbation
Measurement: gene expression by RNA-seq

Increased expression (100):
- DST (dystonin)
- SERPINE1 (serpin family E member 1)
- CAPRIN2 (caprin family member 2)
- HLA-B (major histocompatibility complex, class I, B)
- PRELID2 (PRELI domain containing 2)
- KCNMA1 (potassium calcium-activated channel subfamily M alpha 1)
- ZSWIM6 (zinc finger SWIM-type containing 6)
- SDK1 (sidekick cell adhesion molecule 1)
- SQSTM1 (sequestosome 1)
- MYOF (myoferlin)
- HOMER1 (homer scaffold protein 1)
- CAMTA1 (calmodulin binding transcription activator 1)
- TGM2 (transglutaminase 2)
- SPTAN1 (spectrin alpha, non-erythrocytic 1)
- SPAG9 (sperm associated antigen 9)
- HDAC9 (histone deacetylase 9)
- INTS6 (integrator complex subunit 6)
- EEF1A1 (eukaryotic translation elongation factor 1 alpha 1)
- GBE1 (1,4-alpha-glucan branching enzyme 1)
- ESYT2 (extended synaptotagmin 2)
- HSPA8 (heat shock protein family A (Hsp70) member 8)
- SLCO4A1 (solute carrier organic anion transporter family member 4A1)
- ABTB2 (ankyrin repeat and BTB domain containing 2)
- CFLAR (CASP8 and FADD like apoptosis regulator)
- GNGT1 (G protein subunit gamma transducin 1)
- HIVEP2 (HIVEP zinc finger 2)
- PLEC (plectin)
- FOSB (FosB proto-oncogene, AP-1 transcription factor subunit)
- HIVEP1 (HIVEP zinc finger 1)
- ZMIZ1 (zinc finger MIZ-type containing 1)
- MGAT5 (alpha-1,6-mannosylglycoprotein 6-beta-N-acetylglucosaminyltransferase)
- BNIP3L (BCL2 interacting protein 3 like)
- GLS2 (glutaminase 2)
- TNS3 (tensin 3)
- NPAS2 (neuronal PAS domain protein 2)
- CSMD3 (CUB and Sushi multiple domains 3)
- RPS12 (ribosomal protein S12)
- ARRDC3 (arrestin domain containing 3)
- NIBAN2 (niban apoptosis regulator 2)
- NDRG1 (N-myc downstream regulated 1)
- ATF3 (activating transcription factor 3)
- FOS (Fos proto-oncogene, AP-1 transcription factor subunit)
- TPT1 (tumor protein, translationally-controlled 1)
- ITPR3 (inositol 1,4,5-trisphosphate receptor type 3)
- PPFIA4 (PPFI scaffold protein A4)
- PFKFB4 (6-phosphofructo-2-kinase/fructose-2,6-biphosphatase 4)
- ZDHHC14 (zDHHC palmitoyltransferase 14)
- TNFAIP2 (TNF alpha induced protein 2)
- ARFGEF3 (ARFGEF family member 3)
- TRIO (trio Rho guanine nucleotide exchange factor)
- PPP1R15A (protein phosphatase 1 regulatory subunit 15A)
- ZNF638 (zinc finger protein 638)
- P4HB (prolyl 4-hydroxylase subunit beta)
- EGR1 (early growth response 1)
- KDM4C (lysine demethylase 4C)
- SMAD3 (SMAD family member 3)
- PRKCE (protein kinase C epsilon)
- NEK10 (NIMA related kinase 10)
- LOXL2 (lysyl oxidase like 2)
- GOLGB1 (golgin B1)
- HERC4 (HECT and RLD domain containing E3 ubiquitin protein ligase 4)
- SHC1 (SHC adaptor protein 1)
- HLA-C (major histocompatibility complex, class I, C)
- RERE (arginine-glutamic acid dipeptide repeats)
- JMJD1C (jumonji domain containing 1C)
- TXNIP (thioredoxin interacting protein)
- WARS1 (tryptophanyl-tRNA synthetase 1)
- LRRC23 (leucine rich repeat containing 23)
- CTBP2 (C-terminal binding protein 2)
- RALGAPA2 (Ral GTPase activating protein catalytic subunit alpha 2)
- SOD2 (superoxide dismutase 2)
- PFKFB3 (6-phosphofructo-2-kinase/fructose-2,6-biphosphatase 3)
- ADM (adrenomedullin)
- HLA-A (major histocompatibility complex, class I, A)
- GNPDA1 (glucosamine-6-phosphate deaminase 1)
- FBXL17 (F-box and leucine rich repeat protein 17)
- PLEKHA4 (pleckstrin homology domain containing A4)
- OPTN (optineurin)
- VEGFA (vascular endothelial growth factor A)
- FAM219A (family with sequence similarity 219 member A)
- OGT (O-linked N-acetylglucosamine (GlcNAc) transferase)
- PRKAG2 (protein kinase AMP-activated non-catalytic subunit gamma 2)
- NFKBIZ (NFKB inhibitor zeta)
- OAS3 (2'-5'-oligoadenylate synthetase 3)
- RAB7A (RAB7A, member RAS oncogene family)
- DDX41 (DEAD-box helicase 41)
- CSF1 (colony stimulating factor 1)
- BEGAIN (brain enriched guanylate kinase associated)
- SVIL (supervillin)
- BRD2 (bromodomain containing 2)
- ANK2 (ankyrin 2)
- IRF1 (interferon regulatory factor 1)
- ANKRD36 (ankyrin repeat domain 36)
- PDE8A (phosphodiesterase 8A)
- NFKBIA (NFKB inhibitor alpha)
- CRY1 (cryptochrome circadian regulator 1)
- MINDY2 (MINDY lysine 48 deubiquitinase 2)
- MCTP1 (multiple C2 and transmembrane domain containing 1)
- SGMS2 (sphingomyelin synthase 2)
- NOCT (nocturnin)

Decreased expression (100):
VIM, PTMA, HSPA5, RAI1, GAPDH, SRGAP1, HSP90AA1, TXNRD1, HSP90B1, CENPF, SEMA3A, DLG1, CD44, HSP90AB1, TOP2A, CANX, PABPC1, SMURF2, MKI67, MT2A, TMSB10, NUCKS1, AHNAK, SLC38A2, SCD,
EHBP1, IL1RAPL1, ENO1, EEF2, PHLDB2, POTEF, APP, SMC4, NPM1, HNRNPU, ARHGAP5, UAP1, SLC4A7, CFAP299, DIAPH3, PRKDC, TOP1, ADGRG6, SRGN, RBM25, LDHA, KHDRBS1, RIGI, TM4SF1, KPNB1,
DPYD, ZMYND8, KTN1, ANLN, SYNCRIP, ARL6IP1, STAT1, PRRC2C, GARS1, TRIP12, SMARCC1, IGF2BP3, ITGB1, TMEM123, YWHAE, GCLM, SDCCAG8, HSPD1, SEPTIN7, XPO1, TANC2, ACTG1, RAB27B, LMAN1, TMSB4X,
EIF3A, PPP2R2A, IPO7, ANKHD1, TPX2, ASPM, SMCHD1, VDAC1, SRPK2, RTN4, SLC25A36, CALM2, FBXO11, HMGA1, SET, ANTXR2, LRRFIP1, LARS1, CSDE1, CDK6, TPM4, RACK1, THOC2, ANKRD12, ATRX

Gene list: palbociclib_MIA PaCa-2
palbociclib perturbation in MIA PaCa-2 cell line (Tahoe Therapeutics)
